Organism: Homo sapiens
Source: Harmonizome dataset Tahoe Therapeutics Tahoe 100M Perturbation Atlas
Set type: drug perturbation
Association: gene-drug perturbation associations by differential expression of gene following drug perturbation
Measurement: gene expression by RNA-seq

Increased expression (100):
- IGFBP3 (insulin like growth factor binding protein 3)
- FTH1 (ferritin heavy chain 1)
- ELL2 (elongation factor for RNA polymerase II 2)
- EEF2 (eukaryotic translation elongation factor 2)
- PDLIM5 (PDZ and LIM domain 5)
- SAMD4A (sterile alpha motif domain containing 4A)
- CRIM1 (cysteine rich transmembrane BMP regulator 1)
- ERRFI1 (ERBB receptor feedback inhibitor 1)
- MCL1 (MCL1 apoptosis regulator, BCL2 family member)
- SMOC1 (SPARC related modular calcium binding 1)
- SPTBN1 (spectrin beta, non-erythrocytic 1)
- HSP90B1 (heat shock protein 90 beta family member 1)
- NPM1 (nucleophosmin 1)
- CANX (calnexin)
- HSPA5 (heat shock protein family A (Hsp70) member 5)
- TGFBR1 (transforming growth factor beta receptor 1)
- FNDC3A (fibronectin type III domain containing 3A)
- HERC4 (HECT and RLD domain containing E3 ubiquitin protein ligase 4)
- LIMCH1 (LIM and calponin homology domains 1)
- SPAG9 (sperm associated antigen 9)
- HNRNPU (heterogeneous nuclear ribonucleoprotein U)
- NIPA1 (NIPA magnesium transporter 1)
- SFTPA2 (surfactant protein A2)
- CHD1 (chromodomain helicase DNA binding protein 1)
- CTBP2 (C-terminal binding protein 2)
- PRRC2C (proline rich coiled-coil 2C)
- PPFIBP1 (PPFIB scaffold protein 1)
- KYNU (kynureninase)
- FLNB (filamin B)
- FN1 (fibronectin 1)
- STC1 (stanniocalcin 1)
- SRGAP1 (SLIT-ROBO Rho GTPase activating protein 1)
- WDR43 (WD repeat domain 43)
- INHBA (inhibin subunit beta A)
- RPS2 (ribosomal protein S2)
- VCL (vinculin)
- COPA (coat protein complex I subunit alpha)
- ITPRID2 (ITPR interacting domain containing 2)
- PPP1R15A (protein phosphatase 1 regulatory subunit 15A)
- CD109 (CD109 molecule)
- LAMC1 (laminin subunit gamma 1)
- MYOF (myoferlin)
- ADGRD1 (adhesion G protein-coupled receptor D1)
- RPL3 (ribosomal protein L3)
- SERPINE2 (serpin family E member 2)
- HSPA8 (heat shock protein family A (Hsp70) member 8)
- RNF145 (ring finger protein 145)
- EPB41L3 (erythrocyte membrane protein band 4.1 like 3)
- MYH9 (myosin heavy chain 9)
- RASSF8 (Ras association domain family member 8)
- EEF1A1 (eukaryotic translation elongation factor 1 alpha 1)
- AKAP12 (A-kinase anchoring protein 12)
- PCBP2 (poly(rC) binding protein 2)
- NPAS2 (neuronal PAS domain protein 2)
- KDM3A (lysine demethylase 3A)
- DNAJC5 (DnaJ heat shock protein family (Hsp40) member C5)
- BMERB1 (bMERB domain containing 1)
- ATP13A3 (ATPase 13A3)
- NAMPT (nicotinamide phosphoribosyltransferase)
- PMAIP1 (phorbol-12-myristate-13-acetate-induced protein 1)
- SRRM2 (serine/arginine repetitive matrix 2)
- TPR (translocated promoter region, nuclear basket protein)
- NCAM1 (neural cell adhesion molecule 1)
- CD44 (CD44 molecule (IN blood group))
- KDM6A (lysine demethylase 6A)
- CTNNA1 (catenin alpha 1)
- HIVEP2 (HIVEP zinc finger 2)
- MSN (moesin)
- PICALM (phosphatidylinositol binding clathrin assembly protein)
- FLNA (filamin A)
- DDIT4 (DNA damage inducible transcript 4)
- LRRFIP1 (LRR binding FLII interacting protein 1)
- PGK1 (phosphoglycerate kinase 1)
- OXSR1 (oxidative stress responsive kinase 1)
- DDX3Y (DEAD-box helicase 3 Y-linked)
- HNRNPA1 (heterogeneous nuclear ribonucleoprotein A1)
- RPS7 (ribosomal protein S7)
- BMP6 (bone morphogenetic protein 6)
- AKAP13 (A-kinase anchoring protein 13)
- EIF4B (eukaryotic translation initiation factor 4B)
- EPRS1 (glutamyl-prolyl-tRNA synthetase 1)
- PCBP3 (poly(rC) binding protein 3)
- FAT1 (FAT atypical cadherin 1)
- USP9X (ubiquitin specific peptidase 9 X-linked)
- BHLHE40 (basic helix-loop-helix family member e40)
- TRIO (trio Rho guanine nucleotide exchange factor)
- RUNX1 (RUNX family transcription factor 1)
- ITGB1 (integrin subunit beta 1)
- CD55 (CD55 molecule (Cromer blood group))
- ANKRD36 (ankyrin repeat domain 36)
- STC2 (stanniocalcin 2)
- TNFAIP3 (TNF alpha induced protein 3)
- CSGALNACT1 (chondroitin sulfate N-acetylgalactosaminyltransferase 1)
- MKI67 (marker of proliferation Ki-67)
- EIF3A (eukaryotic translation initiation factor 3 subunit A)
- NR4A3 (nuclear receptor subfamily 4 group A member 3)
- TNIP1 (TNFAIP3 interacting protein 1)
- NUP58 (nucleoporin 58)
- MATR3 (matrin 3)
- TMSB4X (thymosin beta 4 X-linked)

Decreased expression (100):
- GAPDH (glyceraldehyde-3-phosphate dehydrogenase)
- PDE4D (phosphodiesterase 4D)
- TXNRD1 (thioredoxin reductase 1)
- NALF1 (NALCN channel auxiliary factor 1)
- PSD3 (pleckstrin and Sec7 domain containing 3)
- RPS6 (ribosomal protein S6)
- PABPC1 (poly(A) binding protein cytoplasmic 1)
- TPT1 (tumor protein, translationally-controlled 1)
- HSP90AA1 (heat shock protein 90 alpha family class A member 1)
- SMYD3 (SET and MYND domain containing 3)
- FTL (ferritin light chain)
- VIM (vimentin)
- CYP1B1 (cytochrome P450 family 1 subfamily B member 1)
- RPLP0 (ribosomal protein lateral stalk subunit P0)
- RPS24 (ribosomal protein S24)
- SCD (stearoyl-CoA desaturase)
- COL5A2 (collagen type V alpha 2 chain)
- RPLP1 (ribosomal protein lateral stalk subunit P1)
- NUCKS1 (nuclear casein kinase and cyclin dependent kinase substrate 1)
- RPS23 (ribosomal protein S23)
- ASPH (aspartate beta-hydroxylase)
- PLEKHA5 (pleckstrin homology domain containing A5)
- TMSB10 (thymosin beta 10)
- PLCB1 (phospholipase C beta 1)
- AKR1C1 (aldo-keto reductase family 1 member C1)
- PTGR1 (prostaglandin reductase 1)
- SLC7A11 (solute carrier family 7 member 11)
- MDM2 (MDM2 proto-oncogene)
- NRCAM (neuronal cell adhesion molecule)
- ACTG1 (actin gamma 1)
- SLC38A2 (solute carrier family 38 member 2)
- VDAC1 (voltage dependent anion channel 1)
- RPL19 (ribosomal protein L19)
- S100A10 (S100 calcium binding protein A10)
- PRKD3 (protein kinase D3)
- AP3B1 (adaptor related protein complex 3 subunit beta 1)
- GNAS (GNAS complex locus)
- RPL36A (ribosomal protein L36a)
- PRKN (parkin RBR E3 ubiquitin protein ligase)
- LSAMP (limbic system associated membrane protein)
- RPL34 (ribosomal protein L34)
- RPS21 (ribosomal protein S21)
- RPS8 (ribosomal protein S8)
- RPL9 (ribosomal protein L9)
- TM4SF1 (transmembrane 4 L six family member 1)
- MAP1B (microtubule associated protein 1B)
- SPOCK1 (SPARC (osteonectin), cwcv and kazal like domains proteoglycan 1)
- JMJD1C (jumonji domain containing 1C)
- SEMA3A (semaphorin 3A)
- COL8A1 (collagen type VIII alpha 1 chain)
- IMMP2L (inner mitochondrial membrane peptidase subunit 2)
- POLR2A (RNA polymerase II subunit A)
- CALM1 (calmodulin 1)
- SRGN (serglycin)
- XPO1 (exportin 1)
- PCLO (piccolo presynaptic cytomatrix protein)
- RPL35A (ribosomal protein L35a)
- DPP10 (dipeptidyl peptidase like 10)
- ANTXR1 (ANTXR cell adhesion molecule 1)
- MAML3 (mastermind like transcriptional coactivator 3)
- TUBA1B (tubulin alpha 1b)
- SLC16A6 (solute carrier family 16 member 6)
- EIF4A1 (eukaryotic translation initiation factor 4A1)
- SLC39A8 (solute carrier family 39 member 8)
- RPL23 (ribosomal protein L23)
- PDE3A (phosphodiesterase 3A)
- CADM2 (cell adhesion molecule 2)
- TNPO1 (transportin 1)
- RPL38 (ribosomal protein L38)
- RPS25 (ribosomal protein S25)
- RTN4 (reticulon 4)
- TBXT (T-box transcription factor T)
- RPS15 (ribosomal protein S15)
- RPL7A (ribosomal protein L7a)
- PFN1 (profilin 1)
- POTEF (POTE ankyrin domain family member F)
- LOC112694756 (uncharaterized LOC112694756)
- RPLP2 (ribosomal protein lateral stalk subunit P2)
- KPNB1 (karyopherin subunit beta 1)
- RPS19 (ribosomal protein S19)
- STARD4 (StAR related lipid transfer domain containing 4)
- RPL32 (ribosomal protein L32)
- PKM (pyruvate kinase M1/2)
- ABCC2 (ATP binding cassette subfamily C member 2)
- RPL31 (ribosomal protein L31)
- PALLD (palladin, cytoskeletal associated protein)
- NDRG1 (N-myc downstream regulated 1)
- SLC2A13 (solute carrier family 2 member 13)
- PBX1 (PBX homeobox 1)
- HNRNPA2B1 (heterogeneous nuclear ribonucleoprotein A2/B1)
- HSPD1 (heat shock protein family D (Hsp60) member 1)
- HLA-B (major histocompatibility complex, class I, B)
- ITPK1 (inositol-tetrakisphosphate 1-kinase)
- RPS29 (ribosomal protein S29)
- RPL39 (ribosomal protein L39)
- PERP (p53 apoptosis effector related to PMP22)
- GPHN (gephyrin)
- PTPRM (protein tyrosine phosphatase receptor type M)
- NCOA7 (nuclear receptor coactivator 7)
- DNAH14 (dynein axonemal heavy chain 14)

Set: Osimertinib (mesylate)_NCI-H460
Osimertinib (mesylate) perturbation in NCI-H460 cell line (Tahoe Therapeutics)
